Organism: Homo sapiens
Source: Harmonizome dataset CMAP Signatures of Differentially Expressed Genes for Small Molecules
Set type: small molecule perturbation
Association: gene-small molecule associations by differential expression of gene following small molecule perturbation
Measurement: gene expression by microarray

Increased expression (98):
- AGRN (agrin)
- AP4M1 (adaptor related protein complex 4 subunit mu 1)
- APC (APC regulator of Wnt signaling pathway)
- AQP3 (aquaporin 3 (Gill blood group))
- ARPC4 (actin related protein 2/3 complex subunit 4)
- ARR3 (arrestin 3)
- ASB9 (ankyrin repeat and SOCS box containing 9)
- ATOSB (atos homolog B)
- BBOF1 (basal body orientation factor 1)
- BHMT (betaine--homocysteine S-methyltransferase)
- BMP15 (bone morphogenetic protein 15)
- C6 (complement C6)
- CACNA1I (calcium voltage-gated channel subunit alpha1 I)
- CAPN9 (calpain 9)
- CASKIN2 (CASK interacting protein 2)
- CASP10 (caspase 10)
- CD93 (CD93 molecule)
- CDK5RAP2 (CDK5 regulatory subunit associated protein 2)
- CHAF1A (chromatin assembly factor 1 subunit A)
- CKB (creatine kinase B)
- CLBA1 (clathrin binding box of aftiphilin containing 1)
- CLCN7 (Cl-/H+ antiporter 7)
- CLUHP3 (CLUH pseudogene 3)
- DAGLA (diacylglycerol lipase alpha)
- DNAJC12 (DnaJ heat shock protein family (Hsp40) member C12)
- DRP2 (dystrophin related protein 2)
- DZIP1 (DAZ interacting zinc finger protein 1)
- ETV5 (ETS variant transcription factor 5)
- FUT2 (fucosyltransferase 2 (H blood group))
- FUT6 (fucosyltransferase 6)
- FUZ (fuzzy planar cell polarity protein)
- GABRR2 (gamma-aminobutyric acid type A receptor subunit rho2)
- GNRH2 (gonadotropin releasing hormone 2)
- HLA-G (major histocompatibility complex, class I, G)
- HOXD9 (homeobox D9)
- HPSE (heparanase)
- HSD17B3 (hydroxysteroid 17-beta dehydrogenase 3)
- HTR4 (5-hydroxytryptamine receptor 4)
- IDH3G (isocitrate dehydrogenase (NAD(+)) 3 non-catalytic subunit gamma)
- IFITM1 (interferon induced transmembrane protein 1)
- IFNA17 (interferon alpha 17)
- IL19 (interleukin 19)
- LINC00339 (long independently transcribed non-coding RNA 339)
- MAGEB2 (MAGE family member B2)
- MAP2K5 (mitogen-activated protein kinase kinase 5)
- MAPK3 (mitogen-activated protein kinase 3)
- MC2R (melanocortin 2 receptor)
- MED14 (mediator complex subunit 14)
- MED18 (mediator complex subunit 18)
- MXD4 (MAX dimerization protein 4)
- NF1 (neurofibromin 1)
- NFATC4 (nuclear factor of activated T cells 4)
- NIPAL2 (NIPA like domain containing 2)
- NR2F6 (nuclear receptor subfamily 2 group F member 6)
- NTRK3 (neurotrophic receptor tyrosine kinase 3)
- OR10J1 (olfactory receptor family 10 subfamily J member 1)
- PI4K2A (phosphatidylinositol 4-kinase type 2 alpha)
- PLEK (pleckstrin)
- POM121L2 (POM121 transmembrane nucleoporin like 2)
- PPFIBP1 (PPFIB scaffold protein 1)
- PPIL2 (peptidylprolyl isomerase like 2)
- PPOX (protoporphyrinogen oxidase)
- PRELP (proline and arginine rich end leucine rich repeat protein)
- PRR7 (proline rich 7, synaptic)
- PSG6 (pregnancy specific beta-1-glycoprotein 6)
- PSG9 (pregnancy specific beta-1-glycoprotein 9)
- PTGDS (prostaglandin D2 synthase)
- PTOV1 (PTOV1 extended AT-hook containing adaptor protein)
- RGSL1 (regulator of G protein signaling like 1)
- RHOH (ras homolog family member H)
- RPLP2 (ribosomal protein lateral stalk subunit P2)
- SCYL3 (SCY1 like pseudokinase 3)
- SGK2 (serum/glucocorticoid regulated kinase 2)
- SLC35A3 (solute carrier family 35 member A3)
- SLPI (secretory leukocyte peptidase inhibitor)
- SMG5 (SMG5 nonsense mediated mRNA decay factor)
- SRCAP (Snf2 related CREBBP activator protein)
- STAB1 (stabilin 1)
- SYT2 (synaptotagmin 2)
- TAOK2 (TAO kinase 2)
- TIMP3 (TIMP metallopeptidase inhibitor 3)
- TMEM161A (transmembrane protein 161A)
- TMF1 (TATA element modulatory factor 1)
- TNFAIP1 (TNF alpha induced protein 1)
- TNFRSF21 (TNF receptor superfamily member 21)
- TRAC (T cell receptor alpha constant)
- TRAF2 (TNF receptor associated factor 2)
- TRIM14 (tripartite motif containing 14)
- TRMT2A (tRNA methyltransferase 2A)
- TRPM2 (transient receptor potential cation channel subfamily M member 2)
- TSC22D3 (TSC22 domain family member 3)
- UTY (ubiquitously transcribed tetratricopeptide repeat containing, Y-linked)
- WDR62 (WD repeat domain 62)
- WIZ (WIZ zinc finger)
- ZER1 (zyg-11 related cell cycle regulator)
- ZFR2 (zinc finger RNA binding protein 2)
- ZNF280A (zinc finger protein 280A)
- ZNF35 (zinc finger protein 35)

Decreased expression (97):
KIF18A THBS2 SOAT1 PADI1 CHGB CDKL3 TCEA2 MTERF4 CARS2 PLEKHA1 ZFP36 SLC67A1-AS NOL6 MVP MSX1 DMBT1 GMEB1 NES GNL2 RECQL4 ZMYM1 TUBA4B CEBPZ ONECUT2 TSPAN1
NUP42 RGP1 ZNF701 KCNJ14 FOXD1 VPS39 BEGAIN HTR1E ABCA11P ZBED1 AQP8 RPS4Y1 LAIR2 SLC26A6 IL36RN NAA15 TMEM59L RAD54L KIF23 SYN1 ADRA2B MAL ADAMTSL4 GABRA4 AMOT
RNF141 DNAAF2 SLC38A3 MMP2 FANCF EXOSC9 TOGARAM1 KLRK1 CETN3 MYOC CD82 WRAP73 KLF15 FPGT PHF11 LYZL6 UBXN2B CYBC1 NEAT1 GDAP1 EOGT DLEU2 DCP1A ACYP1 OLFML2B
CRYAB POMGNT1 FTO PCDHB6 PCDHB3 PCOTH PAIP2B SMG1 CRLF2 GATB GDF3 LOC390998 NXPH4 DYSF MEX3C CLDN17 CORT ZNF586 TEDC2 C1QTNF1 BDKRB1 TMEM209

Gene set: oxamic acid-439
